# LJP006 MCF7 3H-WYE-125132-3.33

Organism: Homo sapiens
Source: Enrichr library LINCS L1000 Chem Pert
Set type: genes differentially expressed after treatment with a drug or compound
Resource: https://clue.io/

Up-regulated or higher (32):
F2R, EPHB2, VNN1, C7, KCTD12, TSC22D3, IGFBP2, THBS1, IGFBP4, TXNIP, S100A2, MAL, PDGFRA, FAM13A, CYP1B1, ADD3, CDH11, DOK5, TFPI2, CDK19, PPFIBP2, CXCL14, ARID5B, LIMCH1, RGS4,
SLC7A7, LYPD1, MARCKS, TNS1, GARRE1, DPYD, TLR4

Down-regulated or lower (28):
- AZGP1 (alpha-2-glycoprotein 1, zinc-binding)
- TAP1 (transporter 1, ATP binding cassette subfamily B member)
- SLC39A14 (solute carrier family 39 member 14)
- MXRA7 (matrix remodeling associated 7)
- RAD23B (RAD23 nucleotide excision repair protein B)
- ROBO1 (roundabout guidance receptor 1)
- PPL (periplakin)
- EPN2 (epsin 2)
- DBI (diazepam binding inhibitor, acyl-CoA binding protein)
- HEY1 (hes related family bHLH transcription factor with YRPW motif 1)
- TM4SF1 (transmembrane 4 L six family member 1)
- AGT (angiotensinogen)
- SPP1 (secreted phosphoprotein 1)
- CD200 (CD200 molecule)
- RRS1 (regulator of ribosome synthesis 1)
- CCND1 (cyclin D1)
- SLC47A1 (solute carrier family 47 member 1)
- TMEM158 (transmembrane protein 158)
- SLC16A1 (solute carrier family 16 member 1)
- CDC25A (cell division cycle 25A)
- MICALL1 (MICAL like 1)
- PDE8B (phosphodiesterase 8B)
- ADIRF (adipogenesis regulatory factor)
- HSPA1A (heat shock protein family A (Hsp70) member 1A)
- ADCY9 (adenylate cyclase 9)
- COL15A1 (collagen type XV alpha 1 chain)
- MAT2A (methionine adenosyltransferase 2A)
- TLCD3A (TLC domain containing 3A)
